Organism: Homo sapiens
Source: Harmonizome dataset CMAP Signatures of Differentially Expressed Genes for Small Molecules
Set type: small molecule perturbation
Association: gene-small molecule associations by differential expression of gene following small molecule perturbation
Measurement: gene expression by microarray

Increased expression (98):
- CACNA1I (calcium voltage-gated channel subunit alpha1 I)
- PTGES (prostaglandin E synthase)
- PDE4D (phosphodiesterase 4D)
- CD24 (CD24 molecule)
- GNA15 (G protein subunit alpha 15)
- NIPAL2 (NIPA like domain containing 2)
- NEBL (nebulette)
- NPAS2 (neuronal PAS domain protein 2)
- SERPINB3 (serpin family B member 3)
- TM4SF1 (transmembrane 4 L six family member 1)
- CTH (cystathionine gamma-lyase)
- DNAJC4 (DnaJ heat shock protein family (Hsp40) member C4)
- COL1A1 (collagen type I alpha 1 chain)
- SERPIND1 (serpin family D member 1)
- HSPA6 (heat shock protein family A (Hsp70) member 6)
- MUC5B (mucin 5B, oligomeric mucus/gel-forming)
- MEFV (MEFV innate immunity regulator, pyrin)
- HBEGF (heparin binding EGF like growth factor)
- LIG3 (DNA ligase 3)
- GPRC5A (G protein-coupled receptor class C group 5 member A)
- ARNT2 (aryl hydrocarbon receptor nuclear translocator 2)
- LAMA4 (laminin subunit alpha 4)
- PROZ (protein Z, vitamin K dependent plasma glycoprotein)
- IL33R (interleukin 33 receptor)
- IL1R2 (interleukin 1 receptor type 2)
- TFPI2 (tissue factor pathway inhibitor 2)
- EPAS1 (endothelial PAS domain protein 1)
- APC2 (APC regulator of Wnt signaling pathway 2)
- CHAF1A (chromatin assembly factor 1 subunit A)
- PTHLH (parathyroid hormone like hormone)
- MFAP3L (microfibril associated protein 3 like)
- FRS3 (fibroblast growth factor receptor substrate 3)
- CXCL2 (C-X-C motif chemokine ligand 2)
- ADAM22 (ADAM metallopeptidase domain 22)
- CD55 (CD55 molecule (Cromer blood group))
- RAP2A (RAP2A, member of RAS oncogene family)
- NOX1 (NADPH oxidase 1)
- IL2 (interleukin 2)
- CXCL8 (C-X-C motif chemokine ligand 8)
- SMOX (spermine oxidase)
- EML4 (EMAP like 4)
- PIDD1 (p53-induced death domain protein 1)
- AQP3 (aquaporin 3 (Gill blood group))
- PMP22 (peripheral myelin protein 22)
- PECAM1 (platelet and endothelial cell adhesion molecule 1)
- RPLP2 (ribosomal protein lateral stalk subunit P2)
- DUSP1 (dual specificity phosphatase 1)
- THBD (thrombomodulin)
- SERPINB5 (serpin family B member 5)
- ITPR1 (inositol 1,4,5-trisphosphate receptor type 1)
- CYP2C9 (cytochrome P450 family 2 subfamily C member 9)
- STC1 (stanniocalcin 1)
- MAN1A1 (mannosidase alpha class 1A member 1)
- RBM19 (RNA binding motif protein 19)
- CSGALNACT1 (chondroitin sulfate N-acetylgalactosaminyltransferase 1)
- CDK13 (cyclin dependent kinase 13)
- CEMIP (cell migration inducing hyaluronidase 1)
- GPR3 (G protein-coupled receptor 3)
- IL33 (interleukin 33)
- GPRIN2 (G protein regulated inducer of neurite outgrowth 2)
- NR4A1 (nuclear receptor subfamily 4 group A member 1)
- IL11 (interleukin 11)
- GK (glycerol kinase)
- EFNA3 (ephrin A3)
- DNM3 (dynamin 3)
- WHRN (whirlin)
- TBC1D30 (TBC1 domain family member 30)
- RECQL5 (RecQ like helicase 5)
- ARHGAP1 (Rho GTPase activating protein 1)
- NR6A1 (nuclear receptor subfamily 6 group A member 1)
- SIDT2 (SID1 transmembrane family member 2)
- SAT1 (spermidine/spermine N1-acetyltransferase 1)
- TGFB2 (transforming growth factor beta 2)
- ELSPBP1 (epididymal sperm binding protein 1)
- CSNK1E (casein kinase 1 epsilon)
- NR4A2 (nuclear receptor subfamily 4 group A member 2)
- SEMA3B (semaphorin 3B)
- ZCCHC4 (zinc finger CCHC-type containing 4)
- AKAP12 (A-kinase anchoring protein 12)
- PHOX2A (paired like homeobox 2A)
- MAP7 (microtubule associated protein 7)
- TGFBI (transforming growth factor beta induced)
- ISG20 (interferon stimulated exonuclease gene 20)
- LOC100287590
- AKR1C2 (aldo-keto reductase family 1 member C2)
- IGHG1 (immunoglobulin heavy constant gamma 1 (G1m marker))
- SH2D2A (SH2 domain containing 2A)
- PITPNC1 (phosphatidylinositol transfer protein cytoplasmic 1)
- S100P (S100 calcium binding protein P)
- PAPPA2 (pappalysin 2)
- DHRS9 (dehydrogenase/reductase 9)
- PDGFA (platelet derived growth factor subunit A)
- MAP3K5 (mitogen-activated protein kinase kinase kinase 5)
- PIK3IP1 (phosphoinositide-3-kinase interacting protein 1)
- IFFO1 (intermediate filament family orphan 1)
- KCNJ2 (potassium inwardly rectifying channel subfamily J member 2)
- XIAP (X-linked inhibitor of apoptosis)
- LOXL3 (lysyl oxidase like 3)

Decreased expression (97):
- BAG3 (BAG cochaperone 3)
- P2RY2 (purinergic receptor P2Y2)
- ACTR3B (actin related protein 3B)
- GABPA (GA binding protein transcription factor subunit alpha)
- HIRA (histone cell cycle regulator)
- ANKRD13C-DT (ANKRD13C divergent transcript)
- MPDU1 (mannose-P-dolichol utilization defect 1)
- FJX1 (four-jointed box kinase 1)
- FBXW12 (F-box and WD repeat domain containing 12)
- MPP1 (MAGUK p55 scaffold protein 1)
- PDZD2 (PDZ domain containing 2)
- BANK1 (B cell scaffold protein with ankyrin repeats 1)
- GBX2 (gastrulation brain homeobox 2)
- H2AC14 (H2A clustered histone 14)
- PTX3 (pentraxin 3)
- TRIM58 (tripartite motif containing 58)
- KRT75 (keratin 75)
- CCN2 (cellular communication network factor 2)
- SGMS1 (sphingomyelin synthase 1)
- TRAPPC13 (trafficking protein particle complex subunit 13)
- SCPEP1 (serine carboxypeptidase 1)
- H1-4 (H1.4 linker histone, cluster member)
- GLDC (glycine decarboxylase)
- ABCA5 (ATP binding cassette subfamily A member 5)
- CCN1 (cellular communication network factor 1)
- MBD5 (methyl-CpG binding domain protein 5)
- PPP1R13L (protein phosphatase 1 regulatory subunit 13 like)
- ADRB2 (adrenoceptor beta 2)
- PPM1H (protein phosphatase, Mg2+/Mn2+ dependent 1H)
- HOXC13 (homeobox C13)
- SMAGP (small cell adhesion glycoprotein)
- NCS1 (neuronal calcium sensor 1)
- SOBP (sine oculis binding protein homolog)
- RUNDC3B (RUN domain containing 3B)
- PRR16 (proline rich 16)
- HIVEP3 (HIVEP zinc finger 3)
- SMU1 (SMU1 DNA replication regulator and spliceosomal factor)
- PLK2 (polo like kinase 2)
- MNX1 (motor neuron and pancreas homeobox 1)
- INF2 (inverted formin 2)
- FCGRT (Fc gamma receptor and transporter)
- TSPAN1 (tetraspanin 1)
- MOSPD3 (motile sperm domain containing 3)
- UBAC1 (UBA domain containing 1)
- SH3TC2 (SH3 domain and tetratricopeptide repeats 2)
- SALL2 (spalt like transcription factor 2)
- KDM5C (lysine demethylase 5C)
- INHBB (inhibin subunit beta B)
- ZNF324 (zinc finger protein 324)
- CCDC106 (coiled-coil domain containing 106)
- RETSAT (retinol saturase)
- TNS3 (tensin 3)
- SLC25A40 (solute carrier family 25 member 40)
- DPYD (dihydropyrimidine dehydrogenase)
- SIGLEC15 (sialic acid binding Ig like lectin 15)
- SERPINE1 (serpin family E member 1)
- B3GNT2 (UDP-GlcNAc:betaGal beta-1,3-N-acetylglucosaminyltransferase 2)
- NLK (nemo like kinase)
- ZNF747 (zinc finger protein 747)
- CCDC25 (coiled-coil domain containing 25)
- KIAA1549L (KIAA1549 like)
- TRPM2 (transient receptor potential cation channel subfamily M member 2)
- ANKZF1 (ankyrin repeat and zinc finger peptidyl tRNA hydrolase 1)
- COPG1 (coat protein complex I subunit gamma 1)
- FER (FER tyrosine kinase)
- OR7E47P (olfactory receptor family 7 subfamily E member 47 pseudogene)
- ASAP1-IT1 (ASAP1 intronic transcript 1)
- HDAC3 (histone deacetylase 3)
- NXPE3 (neurexophilin and PC-esterase domain family member 3)
- ABTB2 (ankyrin repeat and BTB domain containing 2)
- ZC3H12A (zinc finger CCCH-type containing 12A)
- CYP20A1 (cytochrome P450 family 20 subfamily A member 1)
- MANSC1 (MANSC domain containing 1)
- SLC3A1 (solute carrier family 3 member 1)
- G0S2 (G0/G1 switch 2)
- HDAC9 (histone deacetylase 9)
- DECR2 (2,4-dienoyl-CoA reductase 2)
- MTHFS (methenyltetrahydrofolate synthetase)
- CCDC69 (coiled-coil domain containing 69)
- CLEC2B (C-type lectin domain family 2 member B)
- TCTN1 (tectonic family member 1)
- F3 (coagulation factor III, tissue factor)
- SLC43A1 (solute carrier family 43 member 1)
- GRWD1 (glutamate rich WD repeat containing 1)
- GRAMD4 (GRAM domain containing 4)
- TENM4 (teneurin transmembrane protein 4)
- ALS2CL (ALS2 C-terminal like)
- METTL25B (methyltransferase like 25B)
- PALMD (palmdelphin)
- MOGS (mannosyl-oligosaccharide glucosidase)
- MUL1 (mitochondrial E3 ubiquitin protein ligase 1)
- TMEM209 (transmembrane protein 209)
- DYNC1I1 (dynein cytoplasmic 1 intermediate chain 1)
- ANOS1 (anosmin 1)
- AMIGO2 (adhesion molecule with Ig like domain 2)
- EEIG1 (estrogen-induced osteoclastogenesis regulator 1)
- GAREM1 (GRB2 associated regulator of MAPK1 subtype 1)

Gene list: fenoterol-6331
